Organism: Homo sapiens
Source: Enrichr library Proteomics Drug Atlas 2023
Set type: proteins whose abundance changes after treatment with a compound
Resource: https://www.nature.com/articles/s41587-022-01539-0

Up-regulated or higher (145):
RBMS2, NBEAL1, COL14A1, CDK6, SLC25A28, MITD1, ADCK1, ZBED2, ADGRF1, SLC5A3, SGMS1, RBM4B, TCHP, SLC38A10, COBLL1, PTPN18, CIRSR, RASGRP2, PRSS23, ALDH1A1, PPP1R3D, GDF15, ZNF275, SLC38A12, PARP16,
RNF13, RARG, UBE2E2, STEAP3, HAS3, SEMA4B, ENTPD7, ANKS6, TATDN2, TTYH3, CYP1A1, GORASP1, DHRS3, VDR, ZNF354A, E4F1, SOX13, UNC13D, RNF130, MEGF8, ARHGEF10L, SLC4A3, USP43, SH2D3A, AGRN,
GABPB2, TMEM184B, CEMIP, PLPP6, COQ7, COL6A3, SLC16A6, PARPBP, RAB27A, TTLL5, VIM, CCDC15, PWWP3B, STC2, GPD1, CARD8, TIPE1, PDE2A, DGCR2, TET2, MCOLN3, ZNF776, ALDH1A2, ARHGAP22, ALMS1,
FAM193A, ZNF483, SFI1, TLL2, SLC71A2, TFPT, HELQ, MPDZ, PTP4A2, CEP152, TMEM106C, RXRG, KIAA0232, EFNB2, LRP4, FLCN, ALDH1A3, DNAH6, WEE1, COA5, SGK3, PLA2G12A, SLC44A2, SCAPER, CAPN6,
FZR1, PIGX, SULT1A1, ZNF445, DAPK2, HES1, SLC29A2, ZC3H12C, GAB1, KLHDC2, TMEM222, CALU, FURIN, NR1D2, SYTL4, ADCY7, KLHDC8B, KDM5D, BHLHA15, SIGIRR, ZFP37, KITLG, ALAS1, RIOX1, NPDC1,
UNC5B, BBS7, RGL2, DPH7, PRAG1, SMARCC2, PHLDA3, BPTF, NUDT14, PLEKHA3, SMAD3, LMTK2, SPIRE1, TULP4, CRPPA, CCN3, ZNF22, KCNAB2, MTUS1, FBXL2

Down-regulated or lower (145):
ABCC9, ADCY10, AHR, ALKBH7, ANKRD13D, ANKRD39, ARPP19, ATE1, ATF6B, ATP5PF, BCAS2, BID, BIRC5, BLOC1S4, BMP4, CAPNS1, CDC42EP3, CDK2AP1, CES2, CFAP410, CLASP2, CLGN, CNEP1R1, COMMD6, COPZ1,
COX5A, CYB5A, CYP51A1, DCTPP1, DDX4, DESI1, DOHH, DPP4, DUSP23, DUSP5, E2F2, ECI1, EIF1AX, ELK3, EME1, FAM185A, FBXO10, FDFT1, FGFR1OP2, FHOD3, FYRD1, GATC, GEMIN7, GLRX5, GLTP,
HDDC3, HHEX, HIKESHI, HMGCR, HSPA1L, IKZF5, IL17RA, KALRN, KHK, KLHL15, KLK7, LMOD1, LRP11, LTN1, LYRM4, MAGEA2, MARK4, MEX3A, MIF, MIGA2, MIS12, MOCS1, MRPL12, MYCBP, NCOA1,
NDUFAF6, NRXN3, NUP62, OPTN, P4HA1, PBX3, PCOLCE2, PHF1, PHLPP2, PIP4P2, PLA2G6, PLAAT3, PLEKHH2, POMP, PPP1R14B, PTPN21, PXYLP1, RBAK, RBM18, RBM3, REST, RNF168, RNF41, RPE, S100A11,
S100A5, S100A6, SGMS2, SH3BP2, SH3TC2, SKIL, SLC19A2, SMIM12, SNAPC2, SPC24, SRXN1, STEAP1, TAF8, TCF7L2, TCP11L1, TIMM13, TIMM22, TMEM128, TMEM64, TMEM9, TMUB2, TNFRSF12A, TNIP2, TNNI3, TOMM7,
TOR1AIP2, TRAK2, TRIAP1, TRMT11, TTPAL, UBE2D3, UBE2NL, UBQLN1, UBXN8, UNC13A, UPF3A, WHR1, XTBD1, ZBTB6, ZNF136, ZNF354B, ZNF480, ZNF584, ZNF618, ZSWIM6

Gene set: Benzo(a)pyrene
